# Ncrna Non-Coding Signature Hypoxia GSE70330 1

Organism: Homo sapiens
Source: Enrichr library RNAseq Automatic GEO Signatures Human
Set type: genes differentially expressed between conditions of a GEO RNA-seq study

Up-regulated or higher (250):
DNAH8, DUSP1, SULF2, ENTREP1, VASH1, TPI1, AJUBA, MYCT1, TNFRSF10D, SLC2A3, RORA, CXCR4, PTPRF, LIMS1, SPAG4, ZNF704, HES1, FRMD6, TNIP1, SULF1, N4BP3, CREBRF, KLF3, TNS1, BHLHE40,
NFATC2, INHBA, ITGA11, CRIM1, KLHL3, FNDC3B, P4HA1, CSGALNACT1, CNTNAP3B, RASSF2, NOG, NDRG1, ANGPT2, LIMCH1, NUAK1, PTPRB, SMAD7, SYTL2, VAT1L, PTCH2, OPTN, ANGPTL4, INSR, CUL7, KCTD16,
ARLN, LPCAT2, ABCA1, FRAS1, ESM1, MAPK13, ANTXR1, PLOD2, NPR3, FAM174B, LAMA4, PTGIS, F2RL1, STC1, C1orf21, FAM107B, PALM, ERO1A, RDH13, SIRPB2, MYOF, DNAH11, PPFIA4, FAM117B, ACER2,
DNMBP, VEGFA, PDZD2, CCBE1, ANO2, FLT1, SLC25A37, MMP2, SNCAIP, JCAD, EFNA5, NEDD9, NNAT, TSPAN18, TCIM, IER3, BLCAP, SLC2A1, CSMD1, ABLIM1, BNIP3L, LRATD2, CMIP, STC2, MAGI1,
PDK1, LOXL2, YPEL5, UGCG, PRKY, SYNPO, PPP1R13L, RASSF4, GADD45B, TGFBI, EDIL3, SNX33, CNKSR3, ZC3H6, ZDBF2, PNRC1, SNAPC1, ADORA2A, SDC2, KLHL20, METRNL, NOTCH4, NOX4, COL4A1, ENO2,
APOLD1, C8orf58, FER1L4, TMEM107, TPM1, CALCOCO1, PHF10, SGIP1, PCSK5, HERC1, MN1, FBLN5, SERPINE1, FN1, ATXN1, KLF7, PGM1, PLOD1, BACE2, DEPP1, AKAP12, EGLN3, GLCE, TFPI, DUSP6,
HSD17B2, ANKRD37, ARHGEF10, SEPTIN4, KLHL24, GDF6, PDIA5, WSB1, ADSS1, ALDOC, GDF7, S100A10, ADM, ARHGEF28, MXI1, PXN, GALNT15, TIMP3, ANO6, SORBS2, ZNF292, NTN4, CCNI, PREP, ZNF532,
MEF2A, SLC6A6, CD109, TP53I11, BNIP3, JUNB, EGLN1, ALDOA, FAM13A, PAM, WASF2, RGCC, SNRK, SPOCK1, LEPR, ZNF354B, KDM3A, CCNY, BACH1, EDN1, FAM114A1, MTSS1, EFNA1, MFAP2, ZNF395,
LIMS3, PLA2R1, PXDN, GOLGA8A, LDHA, MTMR12, PECAM1, SACK1A, PGF, P4HA2, CHSY1, ARRDC3, DDIT4, OS9, SGCE, RPS6KA2, LIPG, VIM, DENND11, FBXO32, SCN8A, TCP11L2, GAPDH, ETS1, DKK3,
RAPGEF5, GABRE, APLN, KDM5B, DLC1, PDLIM2, DLL4, AK4, ADGRG6, PPP1R3B, PTPRM, LRP1, VLDLR, ERRFI1, BGN, LOX, HIC1, CHST15, PODXL, ATP11A, UNC5C, ITPR2, COL5A1, EPB41L3, NAV1

Down-regulated or lower (250):
H3C2, ELOVL6, KIF22, EXO1, ARHGAP11A, KIF20B, BLM, MDN1, MCM2, CENPE, IL33R, PDCD11, CBX6, H2AC13, PHF19, TRIP13, MARS1, WDHD1, SPC24, H2AC16, DHCR24, DDX39A, TUBA1B, AMD1, GINS1,
FAM111B, H2BC11, DIAPH3, KNL1, CKAP2L, CSE1L, ACE, PTX3, TIMELESS, PPM1F, CENPI, H2BC18, H2BC7, SKP2, GCLM, H2AC4, TAP2, UTP20, CKS2, TUBB4B, DBF4, HMGA2, MCAM, FARSB, KPNA2,
ADAMTS9, FEN1, H2BC13, ALDH1A2, H3C12, CLPB, NF2, POLR1A, MCM7, ATAD3A, IARS1, NUP188, DTL, GRWD1, POLE, ADAMTS1, PRKDC, PRC1, H2AC21, PSMD1, H2BC17, H2BC12, H4C9, CCNB1, TICRR,
FIGNL1, SACK1D, HSPH1, RAN, NUP205, SRSF1, TTLL12, CAD, H2AC18, TUBA1C, DNMT1, RGS4, LRP8, HECW2, RBM14, EIF5A, DLGAP5, UBE2S, BUB1, PBK, XPO5, MLEC, CDC25A, LBR, MELK,
STIL, FANCD2, FANCI, NUP93, BRCA2, NUP155, MKI67, PDGFA, PTGER4, KSR2, SCRIB, H2AC14, FLRT2, CIP2A, CEP78, POLQ, H2BC3, ESPL1, PFAS, KNTC1, RRM2, NUSAP1, PCNA, STIP1, STEAP1,
PLK1, ASPM, H3C3, HELLS, BRCA1, HSPA1A, CENPF, SHCBP1, H4C13, KCTD12, H2AC17, CTPS1, ETV5, EMP1, FASN, DDX21, NES, TPX2, ATAD2, KIF11, ANLN, CDC6, POLD1, NDC1, TMPO,
ODC1, CDC45, CCT5, DEPDC1, H2BC10, ICMT, MALL, LMNB1, H3C1, TTF2, CDC20, H1-5, PALD1, COL13A1, ZNF367, KIF23, SYNE3, CLDN11, H2BC6, MCM3, ZWINT, H3C15, HSPA9, SLC43A2, ADCY3,
SNRNP40, RRM1, MMP1, C1QBP, MTHFD1, MAD2L1, ALYREF, PRKAR2B, UHRF1, BUB1B, DHCR7, MCM5, CCNF, CEP55, STARD7, GDF15, OAS3, ESCO2, LETM1, H2BC21, KDR, NQO1, H3C13, MT-CO3, CCNA2,
RCC2, NOL6, MCM10, ECT2, NME1, CLUH, H2AC11, CCND1, TYMS, RBL1, H2AC12, H3C14, H4C4, SAPCD2, TNFRSF1B, PCDH9, POLD2, KITLG, NCAPD3, IFRD2, ID1, MCM4, NCAPG, NCAPG2, TOP2A,
TCF19, LMNB2, SLC7A11, TXNRD1, TOMM40, PGAM5, MYBBP1A, SLC20A1, ATAD5, PLK4, ABCE1, HSPA1B, VARS1, CHAF1A, CLSPN, PARP1, MCM8, LRRC59, SPAG5, ACACA, POLA1, KIFC1, H3C8, NOP56, MCM6

Study: GSE70330
